# IRS3P KO mouse GSE2556 sample 332

Organism: Mus musculus
Source: Enrichr library Gene Perturbations from GEO
Set type: genes differentially expressed after knockdown, knockout, mutation or overexpression of the named gene
Resource: http://www.ncbi.nlm.nih.gov/geo/

Up-regulated or higher (352):
Smarcb1, Ap2m1, Ldlr, Retreg1, Sar1a, Lmo4, Anapc5, Gnai2, Prmt1, Erh, Ppp1r14b, Selenof, Tpm4, Gm11353, Asns, Ywhaz, Fdps, Aimp2, Rpa1, Csrp1, Myh9, Igf2, Snrp1c-ps2, Col3a1, Calm2,
Eng, Ctps1, Eif3k, Rer1, Itgav, Pdhb, Apcdd1, Mthfd2, Gm11847, Zic1, Tubb3, Sfr1, Kctd10, Ndufa9, Csrp2, Nhp2, Trp53, Psma3, Ptms, Tfdp1, Eif3d, Lxn, Tmem223, Cd24a, Serpinh1,
Postn, H1f10, Atp6v0b, Psma7, Clptm1, Zmynd11, Crabp1, Cfl1, Cdc42, Cnih1, Psat1, Actr3, Surf4, Tmem14c, Ldha, Kmt5a, Atf4, Rps10, Psmb6, Asah1, Krtap5-1, Clic4, Ank, Glrx3, Ccnb2,
B4galt2, Ppp2r1a, Hspa9, Anapc11, Cyb5r3, Banf1, Rpl7a, Trib3, Eif1, Cav1, Eno1b, Vmp1, Septin7, Actg1, Tpt1, Elob, Flnb, Anxa1, Tubb6, Ube2n, Dbi, Kdelr3, Ccn4, Phldb2, Plac9,
Ndufs2, Sumo3, AI506816, Rraga, Anxa2, Actg2, Ccn2, Txndc5, Mgp, Snx3, Tmsb10, Rpsa-ps10, Acly, Lrrc59, Sdhd, Psma2, Sdc2, Eif4a3, Tuba1b, Hspb2, Psmd11, Hmga2, Pttg1ip, Hdlbp, Rpl41,
Nutf2, Cnn3, Rpl8, Ppp2cb, Cyp1b1, Dbnl, Ubb, Gars1, Akr1a1, Prdx1, Mapk6, Atp5c1-ps, Hdgf, Atf5, Idi1, Tagln2, Eif3c, Efnb2, Pcna, Fam107b, Hsd17b12, Pgls, Arl6ip1, Tinagl1, Sgk1,
Tubb5, Rps3, Alyref, Cstb, Cdk2ap1, Ndufb8, Dscaml1, Anxa3, Gorasp2, Prpf8, Scd2, Pcbp2, Prr13, Cited2, Rps27a, Rtn4, Actn1, Snu13, Vcl, Prss23, Hsp90aa1, Cdc37, Basp1, Hspe1, Anp32b,
Atp5f1a, Ppia, Spg21, Pgam1, Clta, Septin9, Itgb1, Ran, Sqle, Lta4h, Atp6v0c, Ndufa11, Hcfc1r1, Map1s, Calm1, Akirin2, Npdc1, Aco2, Slc1a4, Uck2, Plac8, Cks1b, Ptpa, Col1a1, Psmb2,
Sdc4, Col1a2, Htra1, Rac1, Spp1, Arhgap1, Fbln2, Ndufv1, Ctbp1, ADSS, Gm15772, Snhg6, Uqcrq, Jpt1, Sdhc, Ssrp1, Myl12a, Txn1, Bscl2, Cops5, Actb, Mfge8, Mdh2, Bsg, Gsto1,
Plk2, Ddb1, Tuba1a, Cdkn1c, Dstn, Igsf10, Gng5, Dynll1, Cops6, Coro1c, F2r, Mdfic, Trappc1, Lasp1, Laptm4b, Capzb, Sparc, Nucleolin, Atp5if1, Sox2, Actn4, Dynlt1a, Strap, Tgfb1i1, Psmb7,
Psma4, Tmem97, Pkm, Srsf9, Srm, Manf, Arpc2, Cd63, Tpi1, Gstp1, Rpl19, Abracl, Actc1, Tagln, Tspan7, Hsp90ab1, Cnn2, Arhgdia, Chd4, Dap, Sft2d1, Aamp, Oaz1-ps, Wls, Nr2f1,
Comt, Fasn, Mcrip1, Cs, Arf1, Wdr1, Col8a1, Gps1, Rela, Psmb3, Srsf2, C1qtnf12, Ybx1, Hnrnph1, Eef2, 6430706D22Rik, Slc7a5, Morf4l1, Psmc6, Acot7, Csnk1a1, Gdi2, Prkcsh, Hat1, Btf3,
Rack1, Hsp90b1, Colgalt1, Anxa6, Msn, Park7, Ap3b1, Atp6v1g1, Gabarap, Cox5b, Cyba, Tpm1, Cdh2, Nek7, Trim28, Anxa5, Twist2, Apex1, Dlk1, Tmod3, Hspa5, Bcat1, Iars1, Lats2, Me1,
Eif3g, Polr2g, Cdkn2b, Slc3a2, Gapdh, Acta2, Fscn1, Ywhag, Vegfd, Creb3l1, Uqcrc1, Cltc, Alad, Uqcrb, Tuba1c, Hint1, Ociad1, Gsn, Copa, Cyc1, Npm1, Lmna, Fkbp1a, Col5a2, Cdk4,
Timp3, Rnf10

Down-regulated or lower (248):
Vcam1, Ptx3, Ifi211, Ccn3, Yipf4, Rpl13, Xist, Lox, Rps24, Cfap68, Ly6c1, Enpp1, Pcolce, Mgst3, Prnp, Rps28, Kng1, B2m, Plin4, Grcc10, Tgtp1, Myl1, Ptn, Dnm1, Tspan6,
Ctsa, H2bc4, A4galt, H2-Q7, Calml4, Slc35b2, Mt1, Jund, Lrp1, Uba7, Nedd4, Erdr1x, Ifi27, Col6a1, Rsad2, Rbbp7, Capn6, C1ra, Iigp1, Abcd3, Lpl, St3gal1, Cox6c, H2-T22, Sh3bgrl,
Agt, Sgce, Arhgdib, Gstm2, Lum, Rpl3, Rsrp1, Tmem119, Cst3, Sparcl1, Col6a3, Il6st, Fth1, Rpl5, Tceal9, Rspo2, Eef1a1, Gnai3, S100a11, Cox7c, Phka2, Rps7, Pnp, Igf2bp2, Ifi204,
Lamp2, Lima1, H2ac6, Ccl9, Slc38a4, Tap1, Sod1, Rbpms, Gstm1, Hmgn1, Adh1, Gpx3, Sem1, Rpl27a-ps4, Atp5mj, Tpp1, Ahnak, Lgals3, Ddx17, Nt5dc2, Prdx4, Gm4354, Gas2, Nrp1, Armcx2,
Smoc2, Rps2, Ly6a, Irf9, Il1rn, Emp1, Ppp3ca, Btg1, Gm6570, Ubl3, Rpl18, Ogfr, Rps23, Gbp7, Tmem176a, Gja1, Cask, Sfrp2, Morf4l2, Itm2b, Ctdsp2, Ebf3, Rab9, Serpina3n, Ifit1,
Lgals9, Mfap2, Eif3l, Bgn, Cox6a1, Ifit3, Pgrmc1, Mcm4, Fbln1, Plpp3, Gas1, Eif2s3x, Adm, Cxcl12, Ifi35, Maged2, H2-K1, Ramp2, Rps16-ps2, Gaa, Col6a2, Ifitm3, Serpina3g, Penk, Plp2,
Rplp0, Pdpn, Gbp3, Usp18, Vcan, Lpar1, Rpl10, Ifi27l2a, Apoe, Ypel3, Rps11, Npc2, Ctsd, Rpl21, Ifi30, Grina, H2af-ps2, Snai2, Gm10221, F3, Islr, Fstl1, H2-D1, App, Cebpa,
Rin2, Glmp, LOC100504882, Ephx1, Sat1, Plk3, Vsnl1, Nnt, Ddah2, Psmb8, C4a, Lgals3bp, Mrfap1, Nrep, Mxd4, Tmed3, Il1r1, Rpl34, Rpl37, Ubc, Twsg1, Ftl1-ps2, H2-K2, Art3, Cyb5a,
Rps27rt, Rps5, H2az2, Uqcrh, Ppl, Hif1a, Sox4, Apod, Pgm2, Mmp14, Cd99, Pltp, Dcn, Selenbp2, Lamp1, Cpe, Ly6e, 2210419D22Rik, Ap3s1, Psap, Marcks, BC023829, Gas6, Osmr, Rps3a1,
Acaa2, H19, Polr2k, Rps18-ps6, Thbs2, Maged1, Alas1, Irgm2, Pdgfra, Laptm4a, Tmem176b, Meg3, Naga, Sptbn1, H1f2, Polr2m, Rps15a, Hopx, Hmox1, S100a4, Thra, Dkk3, Rplp1

Study: GSE2556
